BRD-K60713831
Homo sapiens, Harmonizome dataset LINCS L1000 CMAP Chemical Perturbation Consensus Signatures

Set type: small molecule perturbation
Association: gene-small molecule associations by differential expression of gene following small molecule perturbation
Measurement: gene expression by L1000 assay

Increased expression (159):
TNC, PARP4, ZNF609, ZNF385D, CES3, ARL4C, ENTREP3, PDCD11, EFEMP2, HYDIN, PRRC2B, LAMC1, AQR, ZC3H4, RRP1B, HMGA2, SRRM1, BARX1, SNX1, EMP3, KDM4C, FARSA, PIP4K2A, HSPB1, CDC42SE1,
TARDBP, IGFALS, PIGR, LARP4B, RARB, PLCE1, WWC3, S100B, NIBAN1, UBR4, PI15, CHD1L, CD177, RAB36, C2CD3, PLEKHB1, ZNF395, TRRAP, BIN2, NIPAL3, CAPN2, NACC2, DOCK2, GATAD2A, DNMBP,
A4GALT, C11orf21, CORO2B, LPXN, INTS9, MAPK14, RAC2, TNRC6B, FZD2, STK39, TAF1, ZZEF1, APOBR, CRTC3, MYO10, ACLY, JHY, TRPM3, SNTB2, TFEB, SNU13, FLT3, IKBKB, KCNJ5, CPA3,
KCND1, SFXN1, NOP2, DEFA6, ASB13, IL1RAPL1, FOXK2, MTCL1, HLA-DQA1, KCNJ15, NFX1, KRT19, NPLOC4, CCL18, GALNT14, EPB41, PDE1B, USP24, HAS2, GCN1, SYNE3, MLEC, DRC9, CERS2, TRAM2,
ZMYND8, PCBP2, GUCA2A, ATP2B4, SPTBN5, PLAAT4, NRSN2, CBX6, IGFBP6, CDC42BPA, VAV1, IPO9, PTCD2, IGF2BP2, HPS1, LARP1, KLRG1, PRPF8, PFN1, P2RX6, MDN1, GPR162, NOLC1, PTPRCAP, ABCA1,
EIF6, ARHGEF6, DNAJC16, CLASP1, IGF2BP1, SMAGP, ABCC5, TGFA, COLGALT2, PDK2, S100A11, SYDE1, NUP98, DLG5, AXL, CBX5, DEPDC5, ALPK3, LRRC23, ARMH3, CBX7, NOL6, DUOX1, TXN2, RABEP1,
ZBTB16, ACACA, PTPRK, LY6G5C, LRP5L, EXOSC10, MOGS, STEAP1B, PLEKHA4

Decreased expression (212):
HSP90B2P, ITGB5, STK25, VPS4B, CBR1, VCPKMT, PTBP2, RAB2A, GMNN, FMR1, TMEM168, SPAG16, TMEM106B, NHS, OLR1, STX1A, UBE2D1, OSBPL8, RAB5A, RAE1, NDUFA5, MTERF4, ACTL6A, CEP15, ZC2HC1A,
PLCB1, NRBF2, TFAP2A, ATG4B, PDLIM5, UBE2W, AGFG1, CSGALNACT2, PPP2R5C, SCN3B, TCAF1, PRKAA1, CAPZA2, GMFB, ACRV1, C5orf22, EIF4E2, HACD2, IMPA1, ATP6AP2, SPAST, SAR1B, CYP3A5, CPNE3, DYNC1LI1,
USP1, GAPDHS, MMD, GCH1, PCNA, ATXN3, CRIP2, TMPRSS4, LAPTM4A, SLC25A46, TOM1L1, ZNF200, PDYN, BCL10, COPS8, HPRT1, E2F1, YIPF4, MANSC1, TMEM267, PMPCB, BLZF1, TMEM33, CHODL, ZNF350,
FASTKD3, GOLT1B, PSMC6, ENC1, TSG101, ABI1, AHR, TMEM50A, NDUFA10, TAF11, CLCC1, RGS7, SPAG1, RAB17, TMEM70, KATNA1, COIL, PSMG1, MGMT, VAPA, COXFA4, RNF139, EGR4, MCUB, MBIP,
N4BP1, SHOC2, LACTB2, ATP6V1H, TM4SF5, ZNF223, NUP42, RB1CC1, RMDN1, ENY2, MGAT1, KLK11, SLC25A16, ARHGEF3, CYP51A1, LAMTOR3, CASP3, DECR1, PRELID3B, RDH11, CDC73, CTAGE9, AP1AR, YTHDF3, RNF7,
ORC4, ATP5PB, TMEM9B, MEX3C, TMEM59, MTDH, ZNF468, COMP, RPL15, CD46, MICU2, PASK, CGRRF1, SPTBN2, BARD1, HCFC2, C1D, CCNG2, PMCH, CLEC2B, GUSB, SEC22A, NSG2, ARL15, ST6GALNAC5,
RFK, PIGN, SGCG, DMAC2L, CRCT1, DEPDC1B, HPSE, GNG10, HESX1, HSD17B2, PPCS, PLK3, ERH, NAPG, MED6, DMTF1, ZFP64, GSTM3, HSD17B12, CMTM6, PIN1P1, TDP2, NUP62, RALA, ZNF419,
DKKL1, TYW2, DTYMK, SIAH1, IL2, CENPU, CRNKL1, GTF2E1, GPR19, ICOS, CCK, FASTKD2, ETNPPL, MUC13, BSN, AADAC, ZCCHC10, CMC2, ACTR10, GOLGA7, CRIPT, ATF2, FARP2, TM2D3, IFT25,
TMEM11, TMX1, CIRBP, F5, NAB1, HPS5, PDLIM3, STUM, IKBKG, COX7A2, CNIH1, CCDC90B
